trimethadione-2846
Homo sapiens, Harmonizome dataset CMAP Signatures of Differentially Expressed Genes for Small Molecules

Set type: small molecule perturbation
Association: gene-small molecule associations by differential expression of gene following small molecule perturbation
Measurement: gene expression by microarray

Increased expression (99):
GINS4 POU2F2 SNTA1 MINDY2 TMEFF1 ZBTB33 UBQLN4 UPF1 PPM1A CDKAL1 MED16 ICAM1 SLC2A6 TRD CLEC11A GPR143 GNL3L DYNC1LI2 FST WDR76 APOC1 PIP5K1A SUZ12P1 LAMP1 GAD2
CTBP2 EML2 STK4 ZNF324 ANP32A-IT1 HHLA1 CASP2 RALGPS2 MED18 SIDT2 KLHL20 CFLAR GLRA3 PLIN2 CLN8 GUSBP3 MAP3K1 LRRFIP1 MPP3 TNKS2 CCDC9 GPC1 KLF9 ABHD18 TTC9
SZRD1 ICA1 PPP1R10 HFE EIF4EBP2 TUBA3C KLHL24 ERN2 MTCP1 CD82 HMGCS1 CTNNA1 SH3BP2 ATP6V1C1 KHSRP CACNA1H SFXN3 H2AX ZZEF1 RNFT1 CHM FAM186A SCAMP1 GLB1L ZMYND8
SCAI GADD45G LIME1 IL6ST INPP5B DIO2 DMWD AKAP11 ZBTB17 TRIO DSC2 EXOG ATM REPS1 XRCC2 FUT2 NEAT1 MEX3D H6PD ZNF652 EIF1 LZTR1 CIDEB STK16

Decreased expression (97):
ABL2, ACYP2, ANXA2P3, ARC, BCL11B, BTBD2, C5, CA11, CA5BP1, CBX4, CCDC85C, CENPT, CEP170B, CNGB3, CORT, CPPED1, DEAF1, DGCR11, DYRK3, ENTPD7, ETAA1, F3, FAM184A, FAM204A, FBXL2,
FBXO22, FILIP1L, FOSL1, FOXI1, GAMT, GAREM1, GASK1B, H2BC17, H4C4, HOXA4, HOXC11, HSD17B11, IL4R, ITGA5, ITPKB, KLC2, KLHL26, KLK5, LINC00115, LRP5L, LRRC61, LZTS3, MAP9, METTL16, MRNIP,
MTCL1, MYO19, NPTX1, ORAI3, OTUD3, PAIP2B, PHEX, PHLDA3, PIM2, PLEKHA2, POLH, PRPH, PSKH1, PTK6, RAD54L2, RFXAP, RIN2, RNF126P1, SALL2, SCD5, SCML2, SCN1B, SIX1, SLC44A1, SLC67A1-AS,
SLC8B1, SMARCD1, SPAG4, SPON2, ST3GAL5, TFF2, THRAP3, TMC7, TMEM209, TRMT2A, TRPV1, UAP1L1, UBXN6, XK, YBX2, ZDHHC14, ZFP69B, ZNF141, ZNF227, ZNF254, ZNF34, ZNF365
